Set: EPHB2 drugactivation human GSE26523 sample 1990
Species: Homo sapiens
Database: Enrichr library Gene Perturbations from GEO
Study: GSE26523
Set type: genes differentially expressed after knockdown, knockout, mutation or overexpression of the named gene
Resource: http://www.ncbi.nlm.nih.gov/geo/

Up-regulated or higher (229):
SLC15A3, GABARAPL3, FBP1, CCDC82, ATP6V0E1, DUX1, SRPRB, ETV7, IQCC, NAT8B, CHP2, ZNF205, ADAM30, SETD1A, PADI2, RGN, RSPH6A, IK, PLAAT3, JAM3, UNC93B1, CIC, HROB, IGLL1, BAAT,
USP19, RPL27A, CXCL3, FHOD1, MUC3B, ARC, STC2, FILIP1L, DSCR4, ACAP1, RPLP2, PKN1, EGR1, BEST1, FOXD4, ARHGAP4, CLIP3, CHAC1, KLRK1, OPN1MW, GP1BB, XAGE1B, ARNT2, SIM1, RPS11,
BDNF, CHD3, EGOT, CCR10, WDR6, NFKBIA, ZBTB22, H2BC13, LOC100509558, SPTBN4, CNP, LTB, NUCKS1, RAD54L, PCDHB6, PAX9, CELF3, REG1CP, SLC27A6, TM6SF2, SYNPO, CORO7, ELOA-AS1, PCBP4, RND1,
HMX1, LOC103344931, SLC7A10, PICK1, POU2F2, TOM1, PTAFR, TNFRSF10C, EVX1, ATF3, CLDN6, RPAIN, ADGRD2, TEX11, KRT1, RMND5B, ARAP3, GIPR, UBQLN4, ZBTB16, PSD, EEF1D, FOXJ1, SCN8A, SEMA3B,
PVT1, KCNQ1DN, H4C3, TP53TG5, TSPOAP1, BAMBI, IL10RA, TCF15, PPP1R3C, CYP11B2, FAM53B, C1orf115, RPL38, APBB1, ERVH-6, GDAP1L1, AFG3L2, RIN1, NYX, IER3IP1, TNFSF12, APOL2, CYP4F12, ZNF646, COX5B,
DUX4L7, FKBP9, H2AC18, TTTY2B, C1orf35, ERICH1, RASA4B, TOR4A, CDC42SE1, RPS19, MLXIPL, KRT4, C2, CALR, ACR, KLK11, DRC9, F10, ZG16, AVPR1B, GUCA2A, SUN2, MKRN3, C6orf47, EBP,
PHYHIP, FAM162A, DDN, KCTD17, KLHDC8A, ADRA2B, MNX1, DHRS3, CXCL8, CARMIL1, MRPL41, FOXO4, TENT5A, TFAP4, H4C11, IGFLR1, SOX12, OSGIN1, KRT24, HERC2P3, SLC38A3, GLI3, S100A7, KIF17, TRAV8-3,
APOC4, DKKL1, FN3K, BBC3, MXRA8, KIAA1614, CHD2, CRYBB3, CCDC9, ZAP70, RPL14, PLEKHG6, COLGALT1, FAM153A, SDC4, PRRC2A, PHOX2A, ADGRB1, CFHR1, MRPL52, FLRT1, PAEP, SET, CPLANE2, CDKN2A-AS1,
NPIPB5, CXCL2, OR7C2, KIF15, ZNF804A, NT5DC3, LOC100291393, GRP, HOXA4, KRT83, ALOX12B, DHTKD1, IL36A, ASTN1, CTSZ, KLK1, CLCF1, CLBA1, LOC100129648, MYL5, FBLN2, PRRX2, E2F1, TNFRSF13B, GPR162,
RAMP2, INPP5J, CFAP45, DDIT3

Down-regulated or lower (371):
ABCA11P ABHD17B ABRAXAS2 ACSL4 ACTR3B ADAM10 ADAT1 ADPRM ADSS2 ADTRP AFF4 AGPAT3 AGPS AIDA AKT2 ALDH18A1 ANKFY1 ANKRD36 AP1AR APOBEC3G ARFIP1 ARHGAP12 ARHGDIA ASAP1 ATF2
ATP13A3 ATP6V1C1 BACH1 BAG2 BCAT1 BCL2L1 BCLAF1 BET1L BMAL1 BORA BRAF BRWD1 BTBD3 BTN3A3 C1orf56 C3orf52 C9ORF38 CAPN15 CASD1 CASP8AP2 CBFB CBLL1 CCDC91 CCNG2 CCNK
CCNT2 CD164 CD46 CDK17 CDK6 CENPA CEP55 CHD1 CHEK1 CHM CLDN1 CLIC4 CLK1 CNTN1 COPA COX20 CPD CPED1 CRIP2 CRY1 CSAD CUL4B CYBRD1 CYP27B1 DCAF17
DCBLD2 DCPH1 DCTN4 DCUN1D4 DDX3X DEPDC1 DHX9 DIXDC1 DLG1 DLK2 DNAJB4 DNAJC10 DNAJC3 DOCK4 DPY19L2P2 DPY19L4 DSPP EDC3 EGFL6 EHF EIF2S3 ELK3 ELMO2 ELOVL6 EML4
EOGT EPB41L2 EPCAM EPS8 ERAP2 ERO1A ERO1B ETNK1 ETS1 EXOC5 EXTL2 F2R FAAP24 FAP FBXO38 FER FERRY3 FGFR3 FHL1 FKBP5 FNBP4 FNDC3A FNTB FOXJ3 FRS2
G3BP2 GABPA GALNT4 GCNT1 GDAP1 GJA5 GJC1 GLUL GMCL1 GNA13 GNS GOLGA8A GOLGA8B GOLGA8H GPD2 GPHN GPR176 GPR39 GSN GTF2H4 GTF2I GUF1 HAUS3 HAUS6 HCAR3
HIPK3 HSF1 HSF2 IFI35 IKZF5 IL13RA1 IL33 IL6ST IMPA1 IPO8 IREB2 ISOC1 ITGB2 ITGB4 ITGB6 KCTD20 KCTD3 KIF11 KIF16B KIF20A KITLG KLHL11 KLHL7 KPNA4 LARP4
LEPR LIN7C LINC00339 LMAN1 LNPEP LOC100131510 LOC202181 LPAR3 LRP12 LRP2 LXN MAD2L1 MAN1A1 MANEA MAP3K2 MAP4K3 MAP4K5 MAPK14 MAT2A MBNL2 MBTPS2 MCAT MCOLN3 MCPH1 MED17
MED4 MET METTL16 MFSD6 MICAL2 MOCS3 MXD1 NDC1 NEAT1 NEK2 NEMP1 NFYA NFYB NNT NPL NTM NUBPL NUDT21 NUS1 NUS1P3 NXT2 OAS2 OSGEPL1 OSMR PALS1
PAQR3 PARPBP PCDHGA3 PCDHGB5 PCDHGC3 PCNX4 PCYT1A PDCD1LG2 PDSS2 PHTF2 PIK3CA PKP2 PLK4 POLI POLR3G PPIP5K2 PPP4R3A PRKAA1 PRKD3 PRP4K PRPF38B PRR5L PRRG1 PTBP3 PTER
PTHLH PTPN11 PTPN12 PTPN14 PTPRE PXN R3HCC1L RAB23 RAB3B RAB6A RAB8B RABEP1 RABL2A RB1 RCBTB1 REV1 RFC3 RFX1 RFX7 RGCC RNF170 RNF6 RNGTT RPRD1A RPS4XP6
RRN3P2 RSAD2 RSBN1 RSRP1 SACS SAMHD1 SC5D SCARB2 SCD SCHIP1 SCYL2 SEC23IP SEMA3C SGCB SGK3 SGPP1 SH3PXD2A SHCBP1 SKP2 SLC18A2 SLC25A32 SLC38A6 SLC4A7 SLC6A15 SLC7A8
SLC9D1 SLFN12 SMG1 SMN2 SNAP23 SNHG14 SPAST SPRED2 SPRING1 SRSF10 SS18 SS18L1 ST6GALNAC4 STX3 TAF9B TASOR2 TBCCD1 TGFBR1 TGFBR2 THBS1 TIMM10B TM9SF4 TMED2 TMEM259 TMEM267
TMOD3 TMPO TNFRSF10B TP63 TPP1 TRIM23 TRIM25 TSEN2 TTC33 TTI1 TUBG2 TWSG1 UBE2W UEVLD URB2 USP10 USP27X USP32 USP9Y UTRN VASH2 VCPKMT VPS26C VWA8 WASL
WNT5A YOD1 ZBTB6 ZFR ZFX ZFY ZFYVE21 ZNF136 ZNF177 ZNF267 ZNF273 ZNF322P1 ZNF343 ZNF468 ZNF480 ZNF516 ZNF557 ZNF675 ZNF767P ZNF780A ZWILCH
